# K562 M344 1ΜM 24H

Organism: Homo sapiens
Source: Enrichr library Sciplex Drug Perturbation Signatures 2025
Set type: genes differentially expressed after treatment with a drug or compound
Resource: https://jaspar.elixir.no/

Up-regulated or higher (500):
AAK1, AAMDC, ABHD3, ABTB2, ACADM, ACER2, ACSL3, ACSL4, ACTG1, ACVR1, ACVR1B, ACYP2, ADARB1, ADGRL1, AFF1, AHCYL2, AKIRIN1, AKT3, ALDOC, ANKRD24, ANKS1A, ANO10, ANXA4, APLF, APLP2,
ARHGAP9, ARHGEF12, ARHGEF3, ARID3B, ARID4B, ARID5B, ARL15, ARL6IP6, ARL8B, ARMC9, ASCC3, ATG2A, ATL2, ATM, ATP2B1, ATP2B4, ATP6V0A1, ATP6V1D, BACH2, BCAS3, BICD1, BLTP1, BMP2K, BMPR2, BPNT1,
BSG, BTG1, CA8, CALN1, CALR, CALU, CAMK1D, CAMSAP2, CAP1, CAPZA2, CAPZB, CASK, CASTOR2, CAVIN1, CCND3, CCNI, CCNY, CCSER2, CD164, CD63, CDC14A, CDC42BPA, CDK19, CDK8, CERS4,
CFAP161, CFAP299, CLCN3, CLCN5, CLEC16A, CLHC1, CLTA, CLTCL1, CLU, CLYBL, COG5, COL1A1, COL26A1, COPA, CPEB4, CPPED1, CREB3L2, CREG1, CSMD1, CSPP1, CTNNA1, CTSB, CTSD, DAD1, DCAF7,
DCP2, DDX60L, DENND2C, DENND4A, DENND5B, DHTKD1, DHX36, DIPK1A, DMD, DNAJC1, DNAJC6, DOCK4, DOK7, DYM, ECE1, EEF2, EGFL7, EHBP1, EHD1, EIF2AK4, ELAPOR2, ELL2, EML2, EML4, EML6,
EPB41, EPB41L2, EPB41L5, EPHB6, EPS15, ERC1, ETV5, EVI5, EXOC6, EXOC6B, EXT1, EZR, FAM120B, FAM135A, FAM168A, FAM184A, FAM53C, FAU, FBXL17, FBXL2, FBXL20, FBXW7, FER, FGGY, FLNA,
FLNB, FN1, FOXO3, FRYL, FYN, GAD1, GALM, GALNT6, GAPDH, GATA1, GATA2, GATAD2B, GDNF, GFOD1, GIPC1, GLS2, GM2A, GMCL1, GMDS, GMPR, GNG7, GNPTAB, GNS, GOLIM4, GOLM2,
GPATCH8, GPHN, GRN, GTF2IRD1, H1-2, H2AC6, H2BC15, H2BC8, H3-3B, H3C4, H4C8, HAUS2, HBG1, HERC1, HERC2, HIBCH, HIP1, HLA-E, HMGA1, HNRNPC, HOMER2, HS2ST1, HSPG2, HUWE1, HYCC1,
IER3, IGF1R, IL1R1, IL6ST, ILRUN, INVS, IQGAP2, ISG20L2, ITPR1, ITPR2, ITSN1, JARID2, KCTD11, KDM5B, KHDRBS1, KIAA1958, KIF1B, KIFAP3, KLHL24, KRT18, KRT19, KRT8, LAMP2, LAPTM4B, LETMD1,
LGR4, LIMA1, LMBR1, LMNA, LNX1, LOC112694756, LRRFIP2, LUZP1, LYPLAL1, MACO1, MAGI3, MAN1A1, MAN1A2, MAP3K3, MAPK1, MAPK8, MBNL1, MED13L, MEF2A, MEIS1, MFGE8, MGAT5, MIA3, MIER1, MIMS2,
MKNK1, MLF1, MPP2, MPRIP, MPZL1, MRTFA, MYADM, MYCBP2, MYH9, MYLIP, MYO1D, MYO9A, NABP1, NARS2, NCAPD2, NCAPG, NCOA3, NDFIP1, NEBL, NEDD4L, NEK1, NEO1, NES, NFATC3, NLK,
NPL, NSMCE2, NT5C3A, NT5DC3, NUCB2, NUMB, NUSAP1, OGA, ORC4, OSBPL3, OSBPL6, OSBPL8, PABPC1, PDLIM5, PGPEP1, PHF14, PHF21A, PI4KA, PICALM, PIGM, PIK3R1, PIKFYVE, PIP4K2A, PITPNC1, PKM,
PLEC, PLEKHA4, PLEKHA5, PLEKHA8, PLEKHB2, PLEKHH2, POGZ, POTEF, POU2F1, PPCDC, PPM1E, PPM1H, PPP1CC, PPP1R3A, PPP3CA, PPP3CB, PRDX1, PRKCSH, PRKN, PROC, PSMA5, PSMB1, PTPN1, PTPRF, PTPRJ,
PWWP2A, RAB10, RAB11FIP1, RAB3B, RAB6A, RABGAP1, RABGAP1L, RAD51B, RALA, RALGAPA2, RAP1A, RAP1GDS1, RAPGEF2, RASSF3, RB1CC1, RELN, RERE, RFX2, RHOBTB3, RNF115, RNF138, RNF144A, RNF168, RPL11, RPL13A,
RPL18, RPL23A, RPL28, RPL3, RPL32, RPLP0, RPLP1, RPLP2, RPS11, RPS12, RPS16, RPS18, RPS19, RPS23, RPS29, RPS3, RPS5, RRBP1, RSPH3, RSRP1, RSU1, RTN4, RUNX1, RYBP, RYR1,
SAMSN1, SAMTOR, SASH1, SBF2, SCN9A, SEPTIN6, SERP1, SESN3, SEZ6L2, SFTPA2, SIPA1L1, SIPA1L3, SKAP2, SLC16A1, SLC20A1, SLC25A12, SLC25A23, SLC26A2, SLC2A3, SLC44A2, SLC48A1, SMG7, SMIM14, SNAP29, SND1,
SNRNP200, SNX29, SORBS1, SOX6, SP3, SPATA17, SPIDR, SPNS1, SPTAN1, SPTBN1, SRBD1, SRGAP2, SRGAP2C, SRPK2, SS18L2, SSBP2, SSBP3, SSH2, SSR1, STARD9, STAT3, STIM1, STK17B, STK24, STK4,
STT3B, STX12, STX17, SUFU, SUGCT, SUPT3H, SWI5, SYNGAP1, SYNJ2, TAF4B, TAFA2, TATDN3, TCF20, TCF7L2, TEAD1, THRB, TIMP1, TMEM135, TMEM164, TMEM245, TMEM65, TMOD2, TNFAIP8, TNFRSF10B, TNIK,
TNKS2, TNRC6B, TOM1L2, TOP1, TOP6BL, TOR1AIP2, TP63, TPD52L1, TPI1, TRAK1, TRAPPC9, TRIM38, TRIM62, TSPAN5, TTBK2, TUBA1A, TUBA1C, TUBB4A, TXNIP, TYW1B, UBA52, UBB, UBE2D2, UBE2E2, UBE2H,
UBE2O, UBL4A, UBR3, UBR4, USP33, USP9X, VCL, VDAC2, VIM, VMP1, WDFY2, WDPCP, WDR26, WDR70, XPR1, YPEL1, YWHAQ, ZKSCAN1, ZMIZ1, ZNF124, ZNF217, ZNF367, ZNF385A, ZNF440, ZNF627

Down-regulated or lower (498):
MSN, UBA2, USP47, CHD9, ZFPM2, RFC2, GSE1, TRIM33, NR6A1, GTF2H1, ENO1, NLRP1, HIPK2, KANSL1, CDK6, CMIP, U2SURP, AP3B1, ASH1L, CLINT1, PFN1, EIF2B3, METTL16, DSCAM, ANP32B,
NMU, HELZ, MTHFD1L, NSMAF, RORA, HBG2, SCFD2, IMMP2L, FAM168B, PIK3CB, LIMS1, DDX56, UBE2E1, KMT2E, PTPRA, ECPAS, PLCD1, NAT10, LARP4, TMEM117, MED15, ARID1B, YDJC, CNTNAP2, KAT6A,
AGO2, RBM6, NIBAN1, CDC45, PDSS1, ZNF644, SFSWAP, PCDH9, IGF2BP2, ADNP, CYRIB, TPX2, ABCC1, KLHL22, CR1L, MVD, NSD1, TRRAP, LUC7L, BRIP1, NUP188, SLC6A6, ADAMTS3, BTBD7, STIP1,
LARS2, STAT5B, YME1L1, NUP205, CTBP2, TNPO3, QKI, UBE4B, CLIP1, SLC1A5, SELENOI, MCPH1, TRIP12, ORC3, RPN2, PEX14, AIG1, DOCK8, DDOST, ARHGAP11B, FAM193A, UBE2R2, MYDGF, ATXN10, VRK1,
FNDC3A, RBBP4, PPP1R12A, SLC7A11, CNKSR3, HSP90AA1, TMEM131, ACTN4, HM13, UBE2J2, LRRC8B, MED13, NAA25, HDLBP, SETD2, PUS7, SQLE, MSI2, LTAP1, TBL1X, PRELID2, FOXK2, WRN, BLTP3A, NDC1,
DIP2B, ZCCHC7, CASS4, EIF3K, ZBTB35, RAB3GAP1, KIF13A, DHX9, DENND1A, AK1, HS3ST3A1, NUCKS1, KPNB1, HNRNPU, FBXO42, TFR2, PRKDC, MAP3K20, VAPA, CREBBP, IPO9, SUZ12, TSLIG1, ST8SIA6, ATP2A2,
SOS1, GNB1, TET2, FARS2, YES1, KDM5A, RNF24, EXOC4, SCAI, ZFR, GDA, MDM2, FNBP4, VPS13B, GNPDA1, MRPS18B, ICE2, KLHDC10, SMIM44, ABL1, SLTM, EPS15L1, FANCA, MTG2, ENPP3,
HSP90AB1, TCF12, GALNT5, ACSS2, USP15, CDKAL1, MKLN1, BRWD1, PPP6R2, SRRM2, GMPS, CARS1, DDX17, KNTC1, URB1, SLC25A37, BRCA1, CTSC, UBAC1, TTC7B, HNRNPD, ABCC4, NUP214, STAT5A, PDS5A,
LDAH, PNPT1, PAICS, POLK, RAPGEF1, RPL7L1, NUP153, RHAG, ATXN7L1, YARS1, CDC27, CRKL, MUSK, MLLT10, CUL1, MTDH, JMJD1C, USP24, RNF111, DEK, RPTOR, FDPS, SENP6, MICAL3, PHKB,
CHD4, PTH2R, SUSD1, CAB39, QRICH1, SLCO2B1, GOLGA4, MKI67, WDR43, MDN1, FHIT, STON2, NBAS, SEPTIN9, LRRC41, PLIN4, CFH, SLC39A11, ARID1A, ADGRV1, ZNF148, STXBP5, NUP54, DSTYK, TSPAN14,
ACACA, GOLPH3, CARD11, TAPBP, USP34, N4BP2L2, ATG7, HNRNPA2B1, SATB2, EIF3J, RSRC1, DDX6, STARD7, OPA3, CD2AP, GRB10, ST3GAL3, RSF1, GLYR1, CENPF, RBM39, LRCH3, NCAPG2, PSMD5, DSG2,
PTPRC, MAU2, TANK, NETO2, P4HA1, TRIM24, ARID3A, IGF2BP1, FBXL13, KIF2A, GPC5, MAP1B, PRRC2C, PSMA1, HSPD1, ANAPC5, RPRD2, CCDC91, FAF1, POLR1B, SIK3, MTCL2, NSD2, NF1, BRAF,
ARFGEF1, BAZ1B, ANKRD11, MARK3, HNRNPR, SREBF2, GNAQ, PRKCA, STAG2, IMMT, QSER1, PUM2, RPRD1A, EIF4B, HSPA9, FANCD2, HEATR1, GBE1, GAB2, YWHAE, MYO3B, ZEB2, TASOR2, RFX7, FBXO28,
HSPA5, RAB27A, SEC31A, PPIP5K2, PDE3B, NIPBL, TMEM87A, MAP3K5, ARHGAP6, RABEPK, INO80, XKR3, TET1, ELOF1, HMGCS1, METTL15, SMARCA4, AP2B1, RPL37, PPIL2, ST3GAL2, CCAR1, RUFY1, LDLR, HSP90B1,
FAM13B, SRRM1, TRPM7, CUX1, SERF2, TIAM2, UBE3C, TRPC4AP, DRC8, ATAD2, MTREX, TFPI, GTF2I, ATXN2, INPP5B, S100PBP, TMOD1, ZRANB3, CNST, TTC28, MAP4, NPEPPS, EEF2K, KDM3B, FAM13A,
RCC1L, MEIS2, TLK1, SLMAP, TLK2, PRKCB, SLC25A21, ASH2L, F2RL3, TCF25, ARHGAP24, SET, COMT, SAFB2, PKN2, STEAP1B, SCAF8, MARCHF3, UPF1, EGLN1, DARS1, NEB, MGA, HAT1, FBXO34,
LONP1, ESYT2, WWOX, TANGO6, MACF1, NOL9, POM121C, EIF3A, CBFA2T3, ARHGAP21, MYO9B, DCHS2, ACO2, TAC4, PHACTR4, LYN, NFIA, ZMYND8, UBE2L3, ZC3H4, LIN28B, ESRRB, EIF4G1, NUP210, PCSK6,
PMEPA1, PTPN7, VKORC1L1, COMMD10, ARID2, PTK2, SMARCC1, TNRC18, HPS1, GNGT1, RBMX, PUM1, KCNQ5, METTL8, CDK12, ZNF609, ERBIN, AGPAT3, DNAJC2, TFRC, CEP192, MOB1B, ENOSF1, ALG8, VPS13A,
ACTR3, HMBOX1, CDR2, CTCF, MAML2, SRSF4, SLC38A1, DNAJC11, PTBP3, ANK1, SETD5, ZRANB2, TAF1, SMYD3, PTBP2, ALDH1A2, UBE2K, SCARB1, PDIA3, LARP4B, CPED1, UFD1, FASN, E2F3, MYO19,
IGF2BP3, IARS1, MOB3B, TOX4, TENT2, BCAT1, NPLOC4, SRMS, WDR12, CDC73, TSEN2, PPP2R5C, GART, ANP32A, BCR, TNPO2, VWDE, FGF13, GRAP2, KAT6B, POLR1A, CNOT1, GABRE
